Gene list: Expression In PC12 Cells With AR10Q Upon Ligand Stimulation GSE50383
Species: Homo sapiens
Database: Enrichr library HDSigDB Human 2021
Study: GSE50383
Set type: gene signatures collected for Huntington's disease research
Resource: https://www.hdinhd.org/

Genes (133):
ADAM19, ADARB1, ADCYAP1R1, ADORA2A, AGAP1, AMD1, ANKH, ANO6, ARAF, ARHGAP12, ARHGAP44, ATP2B4, ATXN7L1, AVL9, BAHD1, BAIAP2, BBLN, BMPR2, BOK, C8orf44-SGK3, CA12, CADM1, CADPS, CBLN1, CDK19,
CDON, CEBPB, CELF3, CHST1, CLCN5, CLMN, CNIH2, COMP, CPNE5, CTXN1, CXCL14, DCLK1, DDC, DDHD1, DEPP1, DGAT2, DGLUCY, DHCR24, DIP2B, DIPK2A, DNAJB1, DOCK9, DOP1B, EDEM1, EXOC6B,
FADS3, FAM171A1, FRRS1, FUT8, FZD5, GADD45G, GK5, GNA12, GPATCH2, GPR22, HACD3, HAND2, HES1, HEY1, HK2, HOGA1, HSPA4L, ID2, IRF2BP2, KCNN3, KCTD16, KCTD6, KDM4B, KLF10, KLHL7,
LIX1, LMO1, LRP5, MAGI1, MEIS1, MEST, MFSD2A, MIR181C, MIR218-2, MIR501, MLLT3, NEU1, NF2, NRBP2, NRP1, PDE10A, PLA2G12A, PLA2G15, PLXNA1, POLR3B, PPARD, PPP1R3F, PREX2, RAB11FIP3, RAD51C,
RASD1, RASD2, REXO5, RTN1, S100A6, SACK1D, SDK2, SEMA4C, SESN3, SEZ6L, SGK3, SLC25A22, SLC25A40, SLC7A14, SNX22, SORT1, SPNS2, SRGAP3, STIMATE, SYNC, TANC2, TEX2, TLNRD1, TOR4A, TRIM67,
TSPAN4, UXS1, VASH2, WDR1, WNK2, ZDHHC23, ZFAND5, ZNF189
